Genes Up-Regulated In Corpus Callosum Of BACHD Vs WT Mice PMID31015293
Homo sapiens, Enrichr library HDSigDB Human 2021

Study: PMID:31015293
Set type: gene signatures collected for Huntington's disease research
Resource: https://www.hdinhd.org/

Genes (44):
- PIP5K1C (phosphatidylinositol-4-phosphate 5-kinase type 1 gamma)
- TBKBP1 (TBK1 binding protein 1)
- PITPNM3 (PITPNM family member 3)
- CELSR3 (cadherin EGF LAG seven-pass G-type receptor 3)
- FGFR3 (fibroblast growth factor receptor 3)
- IQSEC3 (IQ motif and Sec7 domain ArfGEF 3)
- ABCG4 (ATP binding cassette subfamily G member 4)
- BAIAP2 (BAR/IMD domain containing adaptor protein 2)
- PLEKHG5 (pleckstrin homology and RhoGEF domain containing G5)
- TMEM151B (transmembrane protein 151B)
- SNPH (syntaphilin)
- SPEN (spen family transcriptional repressor)
- TMEM8B (transmembrane protein 8B)
- MRAS (muscle RAS oncogene homolog)
- MAPK8IP2 (mitogen-activated protein kinase 8 interacting protein 2)
- LRRC59 (leucine rich repeat containing 59)
- ZFTA (zinc finger translocation associated)
- SRRM3 (serine/arginine repetitive matrix 3)
- MAST2 (microtubule associated serine/threonine kinase 2)
- PRKCD (protein kinase C delta)
- ASPNAT (aspartate N-acetyltransferase)
- AHDC1 (AT-hook DNA binding motif containing 1)
- ARHGEF17 (Rho guanine nucleotide exchange factor 17)
- SHANK1 (SH3 and multiple ankyrin repeat domains 1)
- ADGRB2 (adhesion G protein-coupled receptor B2)
- SEMA6B (semaphorin 6B)
- JPH3 (junctophilin 3)
- CELSR2 (cadherin EGF LAG seven-pass G-type receptor 2)
- TIAM1 (TIAM Rac1 associated GEF 1)
- CLSTN1 (calsyntenin 1)
- ARHGEF4 (Rho guanine nucleotide exchange factor 4)
- CLEC16A (C-type lectin domain containing 16A)
- POU6F1 (POU class 6 homeobox 1)
- GPR107 (G protein-coupled receptor 107)
- CAMK2A (calcium/calmodulin dependent protein kinase II alpha)
- KCNAB2 (potassium voltage-gated channel subfamily A regulatory beta subunit 2)
- AGAP2 (ArfGAP with GTPase domain, ankyrin repeat and PH domain 2)
- GRIN1 (glutamate ionotropic receptor NMDA type subunit 1)
- CRTC1 (CREB regulated transcription coactivator 1)
- ADGRL1 (adhesion G protein-coupled receptor L1)
- PCDH1 (protocadherin 1)
- PACSIN1 (protein kinase C and casein kinase substrate in neurons 1)
- HK1 (hexokinase 1)
- MIR124-1HG (MIR124-1 host gene)
